Screen: Cell-essential genes in HAP-1
Species: Homo sapiens
Database: BioGRID ORCS
Description: The authors performed their screen using clones of a single HAP1  cell (SCC11) with high Cas9 editing activity for increased sensitivity.
Cells: HAP-1 (Chronic Myelogenous Leukemia Cell Line)
Setup: Timecourse, 14 Days
Phenotype: cell proliferation
Library: Heidelberg (HD) CRISPR library (CRISPRn, knockout, Cas9)
Format: Pool, negative selection
Genes scored: 18343
Analysis: BAGEL
Hit criterion: Score.1 (Bayes Factor) > 6.0
Study: Henkel L (2020), PMID 33228647

Hits (1938):
ADSL, CKAP5, NFS1, PRPF19, XRN2, PSMA5, RPS23, DSCC1, PFAS, RPS13, DCTN5, SSU72, HSPA9, CHEK1, RPL24, AK2, MCM3, EIF4A3, PRIM2, PHF5A, DKC1, IMP4, RPS26, PHB1, DHDDS,
PWP2, FTSJ3, FANCM, SF1, RPS3A, RACK1, DHPS, NUF2, EIF5A, RPS20, RPL9, EIF3I, ANAPC11, SNRPA1, RPS29, PSMA7, TTC27, RPS4X, AK6, PPP1CB, POLR3H, CDC123, ZBTB35, PSMB3, ABCE1,
NUBP2, MRPS14, ISCA1, GAPDH, KIF11, TFRC, DHFR, TSLIG1, TYMS, SNU13, NMNAT1, NARS1, LTO1, PRIM1, PRELID1, NOP56, NELFCD, SARS1, NUDT21, PSMB7, WDR33, DUT, NSF, MYC, URM1,
RPL32, RFC3, TRIAP1, RPS9, SNRPD1, TONSL, THG1L, AIRIM, PMVK, POLR3B, SOX2, TRMT112, EIF2B4, PSMC3, POLD1, LARS1, EIF4A1, CSTF1, ISCU, EEF1A1, RPSA, RPL15, AQR, SNRPG, YARS2,
SMC6, NCBP2, INTS3, EIF2S1, NOB1, RPL3, RPL14, HARS2, RAD51, GGPS1, RNGTT, RPL5, WDR1, UBA1, RPS27, CSE1L, MTHFD1, EPRS1, DIMT1, TBL3, CDC27, SCAP, SPOUT1, RPL10A, RPE,
RRN3, HSD17B10, FPGS, ATP5F1A, HSCB, FBL, PSMC1, TXNRD1, NUDC, RPS14, TIMELESS, EEF2, RPS15, TUBB, CDC23, PSMA6, ALG1, DNLZ, RPS7, RFC5, SDHA, FAU, CDIPT, TIMM10, TPI1,
WDR3, SCO2, IARS1, RPS2, RPL21, SNRNP35, ESPL1, EIF1, FDPS, PPP1R12A, RPL18A, RPS6, PCNA, PPIL2, GTF2A2, SKIC8, PRPF38B, ISG20L2, EIF2S3, TKT, EEFSEC, WDHD1, HSPA8, CTPS1, RRP12,
SAP18, SEC13, DDX56, USP5, RPL13A, ATP6V1A, HARS1, PPAT, SDHB, PGM3, DNM1L, MRPL57, CDK9, RPL7, RPL11, NOL6, EIF2S2, GINS2, DAD1, SNRPF, FH, ERCC3, NOP9, GARS1, HYOU1,
DDX20, RPLP1, HNRNPK, RNMT, HSPA5, POLR1C, APEX2, PABPC1, DOHH, RRP7A, MTG2, MAT2A, TMED10, BANF1, U2AF1, RPTOR, CLP1, DHX15, SMC1A, HINFP, TAF1C, EXOSC4, BCS1L, LSM2, ATP2A2,
IARS2, MRPL43, EEF1G, NBPF15, UTP15, RPS5, MCM2, ANAPC4, PRPF8, PFDN2, EARS2, NSA2, RPL31, PSMC4, HEATR1, DYNLRB1, KPNB1, RHEB, UHRF1, TXNL4A, DTYMK, UTP23, DARS1, MOCS3, RSL1D1,
CCT7, RAD9A, RNASEH2B, RPS3, SRSF2, RPS28, RPP30, RPL36, MRPL53, PSMB2, CIAO2B, RPL23A, RPL10, DDX10, NHP2, PMPCA, TOMM40, RPRD1B, NR2C2AP, POLR2G, HEMK2, SOD1, TOP2A, NAE1, WDR43,
GPN3, RPL34, AHCY, SBNO1, PSMB5, RPL19, ACTR2, ANAPC1, POLR2L, UMPS, DDX46, POLR1B, PPWD1, RBM8A, VARS2, NAA50, ATR, POLE3, RPL8, GFM1, WDR77, SF3B5, DARS2, RRM1, CENPA,
RRM2, DHX33, WDR5, BRF1, KAT8, RPL4, RPL27, HMGCS1, RPIA, EIF4E, POLR3C, WDR18, PES1, XRCC6, RTCB, MMS22L, PRELID3B, SS18L2, CTU1, MFN2, SNAPC1, RPA1, TUBGCP5, CPSF2, RPL6,
DBR1, WDR70, INTS9, CCT8, DHODH, CHAF1B, MFAP1, UTP4, SUPT16H, POLE, SF3B4, SOD2, POLR2E, ZNF335, NRF1, TSR2, GTPBP4, MARS1, RPS8, TRMT5, UBE2I, TARS1, METAP1, RIOK2, UTP6,
PSMB1, POLE4, TRMT61A, CDC5L, PSMC6, TXNL4B, LSM10, EIF2B3, CDAN1, RAD51D, UBL5, MAK16, ELP4, PTPMT1, SRSF3, RPP14, SKP2, PARG, SRP54, PSMA1, MED8, ARMC7, RABGGTA, RPL7A, RPS19,
MIS12, GNL2, RBX1, MRE11, SYMPK, RCL1, MPHOSPH10, DDX54, EFTUD2, RPLP2, NEDD1, TUFM, EIF3D, SUPT6H, NDOR1, RPF2, TRAIP, METTL14, CMTR1, ALDOA, SAMM50, H3C13, MRPL34, WARS2, PARS2,
CPSF1, XRCC3, COQ4, SAE1, AP2M1, NAA10, ATP6AP2, COX15, POLR1A, ACTL6A, THAP1, SRSF7, TIMCC, PAK1IP1, RFC2, TUBG1, NAT10, ETF1, COX6B1, PET117, PRPF38A, RUVBL2, FARSA, CIAO1, LSM7,
CTNNBL1, YRDC, IMP3, NUP155, TBCA, DDX55, USP39, KDSR, TARS2, PSMD7, RARS1, LRR1, MRPL39, TIMM44, ROMO1, MRPS27, RPL28, PPP4C, NPIPB5, HSPD1, NIP7, WDR55, ZPR1, SEC22B, CLTC,
MRPS6, GPX4, CCT3, GART, RPL37, DDX41, TUBGCP2, PKM, MCM7, WDR25, EIF2B5, EIF1AD, PGS1, NUTF2, MRPL20, KDM8, NAPA, PRPF6, ADAT2, BIRC5, CCT4, GET1, RBM22, SUPT5H, BUD31,
NOC2L, EXOSC5, GMPPB, MAD2L2, DPAGT1, GTF2H3, GPN2, RPS16, GMPS, FCF1, COQ2, MBTPS1, CDK7, MRPS10, SF3B3, OSGEP, NPIPB6, POLR2I, NUDCD3, RANGAP1, ELP1, NELFB, EMC3, TXN, POP5,
ERH, WDR12, NOC4L, PDRG1, RAE1, TELO2, NUBP1, EIF3B, PKMYT1, ANAPC2, CCT2, CDK4, RPUSD4, WDR82, COPE, BRF2, SNRPD3, ELP6, DCPS, GTF3C5, ATP6V1B2, GET4, MSTO1, GFER, TOMM22,
CPSF3, PSMD4, SLC25A26, RPL23, SACM1L, PSMA4, PHB2, RPS21, METTL16, PPP6C, ATIC, DHX37, VHL, SEPHS2, DDX52, RPLP0, SNRNP25, RAD51C, MRPS12, MED6, RPL27A, UBA52, GNL3, ELP3, VPS29,
CIAO3, CPSF4, SUDS3, PSMB4, GINS4, NHLRC2, PSMD6, IPO9, BUB3, DMAP1, NUP85, MVK, SUPV3L1, ERCC2, DDX18, GSPT1, MTCH2, GOLGA6L1, NOP10, MRPL23, GPN1, CYCS, ELP5, METAP2, GET3,
GUK1, DDX23, MRPL11, CDC20, DDX59, TUBA1B, WDR74, RPA3, RRP9, GRPEL1, QARS1, YARS1, VPS72, TAF6, CCNF, E4F1, AMD1, YAE1, NPM1, DAP3, PUF60, RFT1, GTF3C4, PFDN6, TPT1,
MCM6, CTDP1, UBE2N, RFC4, PSTK, ATP6V0B, DCTN6, POLRMT, ORC6, PDCD11, MRPL55, TBCD, IBA57, PSMG2, MVD, CINP, NOL8, PSMD1, RAD21, POLD2, QRSL1, ATP5F1B, POP1, NELFA, YEATS4,
RBMX, DNAJC9, PDCD2, NMT1, POLA2, RCC1, UROD, SNUPN, XAB2, RBM39, RTF2, PSMB6, PSMD14, ADSS2, MASTL, ACLY, RPA2, POLR2C, KIF23, DDX27, RPL13, DNAJC2, RPS12, ATP6V1E1, TRNT1,
MRPL28, MNAT1, NOP58, TOP3A, NAA20, MRPL21, NLE1, SART3, PNKP, ASH2L, DIS3, CARS2, ZMAT2, BRIX1, PSMG3, LARS2, PTPA, EXOSC2, TBCB, RPL18, TCP1, NDC80, PLRG1, EIF3A, AARS2,
TOE1, EXOSC7, RBBP6, HCFC1, POLR3A, COPB1, MED30, COX17, UTP3, NBPF10, RRS1, YJU2, VPS13D, GTF3C3, FDXR, CFL1, NPLOC4, TRAPPC1, MLST8, DNAJC11, KTI12, ANAPC10, RBBP5, OIP5, RPAP1,
TANGO6, UXT, SNAPC2, RPAP2, CHERP, PSMD3, TOPBP1, SHQ1, POP4, MCM4, RPL35A, SNRNP200, COPB2, HAUS5, TEX10, UBTF, NAPG, THOC7, ARPC3, WDR75, EIF4G2, AIFM1, SRSF6, RARS2, RPS27A,
HNRNPC, H2AZ1, EIF3E, TFB1M, COPS6, MRPL41, CDK1, NUS1, PPCS, PSMA3, SSBP1, MECR, FANCG, SKP1, EXOC3, ATP6V0D1, TIMM13, DDB1, ATP6V1D, NARS2, DDX11, LUC7L3, ARIH1, POLR3E, VMA22,
LONP1, DTL, VARS1, MTREX, PAPOLG, SRRT, DNAJC8, PAFAH1B1, MYBBP1A, SUPT4H1, TINF2, MMS19, SNRPB, SDAD1, ISCA2, RABGGTB, TBCC, INTS15, GTF2B, LETM1, DNAJA3, ZBTB17, EIF3F, AP2S1, POLE2,
PRC1, TTC1, RAD50, IMPDH2, HNRNPU, FEN1, TRAPPC3, H2AX, UBE3D, RPS15A, DHX8, MRPS22, TUBGCP4, POLR1E, RPS11, PSMC5, SNAPC5, TMA16, RBM19, EIF1AX, PNPT1, DYNC1H1, EIF2B2, TMEM258, SMC5,
ATL2, RPS18, CWC22, MTX2, DDX49, DNAJC17, TAF2, PELO, ALG2, NOP2, LAS1L, EIF3CL, FANCE, NUP93, ATXN7L3, PLK1, SMU1, CRNKL1, SPC25, HSF1, EMC7, HTRA2, ALYREF, POLR2A, XPO1,
ORC3, POLR1F, PSMD2, METTL17, CHMP2A, IPO13, ALG14, CDC7, EIF6, DOLK, ADAT3, MED4, GPI, NOP16, SRP14, MRPL4, CARS1, URB2, DR1, CAD, PGK1, TSR1, CENATAC, RPL38, ELP2,
MED27, MRPS21, CAPZB, NOL10, BRCA2, GEMIN4, CRKL, RPF1, EXOSC8, ANAPC5, UGP2, PMPCB, CDC45, DHX9, COASY, YJU2B, ATP5F1D, CENPM, MED20, TAMM41, TOMM20, BYSL, XRCC5, CLNS1A, STRAP,
MRTO4, METTL1, MRPS5, ELL, CCNK, IPO7, NVL, THOC3, NOL9, ECD, NSUN4, SRFBP1, UTP25, NSMCE3, SLC7A6OS, VPS25, UPF1, PYROXD1, TTI1, IDH3A, NUP43, CFAP20, VMA12, PSMG4, PPCDC,
SHMT2, CENPN, TOP1, SART1, SMC2, SRD5A3, LSM8, SNW1, WDR46, TFAM, LSM4, CDC73, ARFRP1, KIF18A, MRPS18A, RPL30, SPC24, CDC37, COQ5, GPS1, SSB, MRPL2, SRP9, EXOSC6, HNRNPL,
AAMP, GTPBP6, GOLGA6L4, ZNF207, LIG3, CDIN1, POLR2B, HDAC3, RPL37A, SEC61G, RPN1, NRBP1, EIF2B1, TFIP11, GTF2E1, PREB, GABPA, HSD17B12, EIF3G, RPS25, SPDL1, TEFM, TRAPPC4, ACTR3, CKS1B,
MCM3AP, UBA2, SETD1A, SF3A1, LSM6, SMG6, CLPB, CIAPIN1, COPZ1, MIPEP, NUP214, MED18, CDK12, DHX38, TUBD1, MRPS18B, OSBP, OSTC, METTL3, UBE2M, POLR2K, VPS45, FXN, SF3A3, RPL7L1,
MRPL37, DRAP1, LRPPRC, SLC2A1, PDPK1, SAP30BP, SEC61A1, USO1, RMP64, EIF5, G6PD, SEC63, TSLIG3B, SENP6, TRMT6, PCID2, ACO2, MCMBP, RPL35, WDR36, AURKB, COPG1, BAP1, GNB1L, ACTB,
HNRNPH1, TXN2, SNRPD2, PGD, TEDC2, COPA, FASTKD5, CWC15, MED11, POLG, NIFK, MRPL13, POP7, RNASEH2C, COPS3, PGGT1B, SRBD1, MRPL18, SEPSECS, LSM11, TEDC1, CCT6A, MRPL45, CIT, ANAPC15,
UBE2T, TAF8, POLR3D, THOC5, UQCRC2, SRP72, SSRP1, CHMP6, POLR2D, MARS2, UBE2S, PRPF4, SNRPE, EIF5B, FANCI, PRMT1, U2AF2, ENO1, RPS17, ITGAV, MRPS11, UPF2, RUVBL1, RBM28, NUP160,
COX7B, MIS18BP1, NCAPH, ECT2, PRPF31, GGTLC2, MRPL49, NBAS, THOC2, MED21, NCAPG, SNF8, PWP1, CCNC, SCAF4, DDX47, SMC3, DYNC1I2, MRPL47, WDR4, EMC1, MRPS16, NUP88, POLR3K, HJURP,
NSMCE2, MRPS30, PPIH, NMD3, DPY30, CRLS1, SNRNP70, BCCIP, AFG2A, MRPL24, MCTS1, HNRNPM, NXF1, ZNHIT3, PPP2CA, DDX21, TUBE1, POLG2, NAA15, PTCD3, GTF2H4, MRPS34, ABCB7, H2BC4, CTU2,
RRP1, HMGCR, NOC3L, PPP2R1A, TIMM23, TERF2, PRMT5, TSEN54, TRRAP, HCCS, CCAR1, TWNK, GFM2, MRPS35, ACTR1A, MRPL44, DAXX, DGCR8, GEMIN6, EIF3J, EXO1, AASDHPPT, KANSL3, PFDN5, MTPAP,
ORC5, ACTR10, RMI1, POLR2F, RBM25, PSMD12, SNAPC4, CTCF, ACTR8, TRAPPC5, MYBL2, CCNH, CAP1, MTOR, SF3B6, MRPL15, C1QBP, HYPK, TSEN34, CCND3, NOP14, KRR1, CHTF8, DHX36, CCT5,
VCP, HAUS3, PSMD11, RPL12, INO80, POLR2H, GTPBP8, FNTA, POLA1, NSMCE4A, KARS1, SLC30A9, TPRKB, ZCCHC9, DPH3, PARN, SNRNP40, CCDC32, RINT1, MTHFD2, TUBGCP6, NUP107, FDFT1, CUL1, AFG3L2,
DSN1, HUS1, BRCA1, CHORDC1, RTRAF, RSL24D1, STT3A, MRPS25, RNPS1, WRAP53, RNASEH2A, ANKRD49, SPCS3, TRPM7, GTF3A, TRA2B, HAUS6, UQCRC1, HAUS8, OGDH, GINS3, AGAP6, SRM, OXSM, EMC4,
POLD3, SNAP23, SDHD, RPP40, BRAT1, GTF3C1, RAN, SLC35B1, VPS35, EXOC1, PPP1R7, INTS5, AARS1, NGDN, MED22, TRAPPC8, BCLAF1, EIF3H, AATF, DNM2, UBA3, TTC14, SMC4, NCBP1, NOL7,
RAD17, FANCC, RFK, UTP20, COPS5, TRAPPC11, NOM1, PTAR1, CENPK, MRPS23, URB1, BMS1, AFG2B, EXOC7, SF3A2, RPL29, MCL1, VIRMA, CPSF6, COX4I1, LSG1, FOXD4L5, RBBP4, SLC25A51, NDUFAB1,
LSM3, MRPS18C, PTPN23, RBM17, RPL36AL, LTV1, FARS2, FTH1, EIF4B, WARS1, GOLGA6D, CDC16, VMP1, AHCTF1, YTHDC1, KATNB1, RACGAP1, POU5F1, ORC1, MRPL40, AGAP4, CHMP4B, ESS2, UQCC1, WDR7,
YKT6, DDX24, TMED2, PLK4, COX10, GINS1, PNO1, PTK2, KANSL1, TAF1A, KIF14, FAM50A, MCAT, DDOST, CDKN2AIP, RCC1L, ERAL1, ATP6V1G1, KAT5, RPEL1, ABCF1, SRSF1, WBP4, FAM32A, PPIL4,
PTP4A1, AURKA, RAD1, TAFAZZIN, MCM5, ZNF574, TP53RK, ELAC2, ALG13, TRMT10C, UTP18, MRPL10, CHCHD4, SKA1, TUBGCP3, NBPF11, SF3B2, COG4, ATP6V1C1, NOLC1, CCNQ, THOC1, HSPA14, INTS8, NUP133,
COPS8, USPL1, HAUS2, MED7, SNRNP27, CYB5B, SMG1, RTTN, MED9, MAGOHB, CDCA8, ZNF622, FECH, EMC6, ACTR5, MRPL3, RNF20, NBN, ABT1, PDSS1, NCKAP1, MRPL52, PSMD8, MDN1, PAXBP1,
ALG11, NAA25, GTF2E2, NUP62, CCDC12, WDR73, DNA2, EXOSC3, MRPL51, FAM25A, MRPL48, TAF1B, SON, PRKDC, CDC26, YEATS2, MRPS28, DCAF1, MRPS9, RPAP3, ATP5F1C, CLASRP, MRPL27, CIRSR, KIN,
TMEM167A, DDX51, FANCL, BRD1, AZIN1, TFB2M, ZZZ3, MRPL50, PMM2, PPIA, FARSB, NSMCE1, XRCC2, MRPL38, GEMIN8, KRI1, COPS2, FANCA, SIN3A, UNC45A, HSP90B1, USP37, GRWD1, PPA2, EEF1B2,
ATP5PD, STARD7, WEE1, PTDSS1, YBEY, SRSF11, PRPF39, ILF2, NOL11, MED12, MRPS15, MRPL46, INTS1, MDC1, PDAP1, PIK3R4, TTF2, NCAPD2, REXO2, RAC1, GRB2, BCAS2, CMPK1, ELOF1, ZBTB11,
GTPBP10, MRPL22, EBNA1BP2, SCO1, SRP68, POLR1H, WBP11, EIF3M, MRPL36, ATP5PB, PPP1R35, PSMC2, CSNK1A1, CEP192, TTC4, TAF3, PAICS, STRIP1, ATP6V0C, MAGOH, RPP21, SDHC, EMG1, SEH1L, NPIPB9,
DHRSX, RPL39, POLR2J, ZC3H8, UBE2L3, H3-3A, CHTF18, MRPL16, TXNDC17, HIRA, TTI2, INTS10, TCOF1, ILK, H2BC11, FKBPL, NUP98, UTP11, USP36, RPP38, NSL1, KAT7, CDT1, MRPL14, AGAP5,
RPN2, CYC1, EXOSC10, ATRIP, BRD4, GOLT1B, PCF11, MCRS1, DNAAF10, TICRR, NUP205, CTAGE8, ORC4, DCTN3, PGLS, YBX1, TNPO3, EXOSC1, PSMD13, SFPQ, GBF1, GOLGA6L10, FOXD4L3, URI1, XPO5,
NIPBL, DLST, SBDS, MRPS33, HAUS1, DROSHA, UQCRB, GOLGA6L6, RIOK1, COA5, POLR1G, MRPS2, ATP6V1F, SNRPA, TIMM9, UBC, HMGB3, TPR, PPRC1, GOLGA6L9, CREBBP, NPAT, COA7, EIF4G1, NGRN,
PPP4R1, DCTN2, YME1L1, ACIN1, MOB4, DENR, ZNHIT2, CTR9, COQ3, SMG5, FABP5, SRRM1, TMEM208, OGT, FAAP24, ABHD11, ARCN1, TLN1, CPAP, VPS28, NPIPA5, PFN1, POMP, EIF3C, GABPB1,
LIN52, CDC6, POLR3F, KLF16, NOPCHAP1, NRDE2, GEMIN5, EXOSC9, HMGA1, PELP1, FLAD1, PDSS2, CIP2A, CCNA2, SUMO2, PSMA2, PGAM1, WTAP, ATP1A1, ELMO2, CSTF3, MAU2, PRCC, COG3, SASS6,
TRUB2, INTS12, COX7C, THRA, ARID3B, DDX39B, UQCRQ, AKIRIN2, TRIT1, NBPF14, UQCRFS1, COQ6, LSM5, FANCD2, CENPI, ANKLE2, COX20, BOP1, PARVB, SLU7, CDCA5, RPS19BP1, USP17L4, MRPL54, H2BC9,
TACC3, MTHFD1L, MBTPS2, GNPNAT1, RPS10, RPAIN, SNAPC3, EMC2, RNPC3, FNBP4, BLM, MZT1, SRP19, PCBP1, POTEI, BDP1, RANBP1, CTC1, TRIM28, COX19, LAGE3, ARF1, PPA1, COX5B, NDRG3,
ATXN10, ATP6V1H, SNIP1, PDCD7, PPIL1, GOLGA8O, COA4, PAM16, MRPL35, RAB10, INTS2, MRPL17, PALB2, ATP5MG, PISD, SRRD, KANSL2, SETSIP, SLC20A1, XRCC1, EFL1, ZMAT5, THAP12, TIPRL, CCDC174,
ATP5F1E, MEPCE, DDX3X, SURF6, PPP1R8, INCENP, H2BC3, CEP85, RHOA, ATP5MF, MRPL9, ATP6AP1, GFPT1, LCE1B, INTS4, TAF1, SPCS2, ISY1, AURKAIP1, ACTG1, PI4KA, ICE1, MOGS, GTF2H2C, COPS4,
RNF168, ENY2, CTDNEP1, THAP11, GTF2A1, MRM2, FNTB, PTPN11, MPI, ATM, TAF5, NUCLEOLIN, PIK3C3, COX6C, CNOT9, MIS18A, TSFM, DDX6, FAM133B, CACTIN, SDE2, ATP5PF, EXOC5, GTF2F2, UBE2Q2P16,
RBBP8, C1D, FAAP100, GOLGA6A, ZRSR2, PPP1R15B, MED10, NASP, GATB, NBPF12, GADD45GIP1, DHX16, IDI1, METTL5, STX18, PIK3CB, MTERF3, MIMS1, MTG1, NUP188, SEC61B, ERCC4, PDCD6IP, PITRM1, SRCAP,
DONSON, PDCL3, RTF1, BNIP1, HAUS4, CEP120, HGS, DCTN4, SEC62, TAF7, CEP97, PI4KB, DYRK1A, EIF5AL1, TPX2, NBPF26, TOX4, CHAF1A, THOC6, MRPS24, DNMT1, RNF4, COG2, DHX35, MTIF2,
UTP14A, FBXO11, RAD51B, MRPL19, SNRPC, LIG1, H2BC18, GOLGA8K, DDX42, SPDYE5, FAM86B1, RNASEH1, PPP1R2, NKAPD1, USE1, CHD4, PDS5A, CENPW, LYRM4, IGBP1, ESCO2, ERCC1, MTERF4, TIMM22, PPP1R10,
ARF4, MED24, ATAD5, XPOT, BRD8, SCFD1, SLC25A32, MRPS31, MAD2L1, IPO11, ZNF830, OTUD5, HELQ, BARD1, MRPS26, SYS1, CENPH, C9orf78, CUL3, CENPL, RMP24, RBM42, DNTTIP2, WDR83, GLE1,
TIMM50, CTAGE9, OPA1, MED14, CYB5R4, NUP153, GPHRB, HNRNPA1, SPATA31A5, HAX1, GTF2F1, IK, PRDM4, SPRTN, MRPL32, SMNDC1, SRRM2, TRIR, UROS, BPTF, TBP, MEAF6, PPIE, HMGB1, EXOC8,
NUP54, TAF1D, CCDC59, FOXD4L1, TGS1, OGA, BTF3, FIP1L1, DDX19A, PRPF40A, SMG7, INTS7, SUB1, LIMS4, SSR2, GOLGA8J, RPL22, ZC3H3, TMA7, SKA3, CDK10, RFC1, SFSWAP, SNRNP48, DLD,
TIMM29, MTFMT, HNRNPA2B1, RICTOR, WDR48, TERF1, NAMPT, DCTN1, SDHAF1, DPH5, EXOC4, MED1, U2SURP, SLC35B2, ING2, HEATR3, CUL2, TSEN2, NUP58, BOLA2B, SUMO1, LCE1A, RANBP2, MPRIP, STIL,
CAB39, PNN, MT1E, CEP44, FANCF, MTRNR2L8, DPH6, API5, POTEG, NOA1, SRPRB, ZNF407, MRGBP, GLRX3, GPKOW, NOL12, MRPL33, BRIP1, TTF1, POT1, IMMT, KDM2A, EXOC2, FANCB, RPL26,
TSG101, PGP, NUDT4, ZNHIT1, PNISR, ABRAXAS1, MIX23, LIAS, POTEJ, STX5, ZSWIM7, H2AC14, PPIAL4G, SKA2, DNAJC19, H2AC13, TPK1, ODC1, TMEM242, ING1, YY1, MRPL42, USP8, CDK11A, PAF1,
ILF3, NXT1, BUD13, PARP1, STAG2, C19orf53, PPIAL4A, GMEB2, SUGP1, PPP4R2, TRNAU1AP, CEP55, COG7
